Gene list: verapamil-6287
Species: Homo sapiens
Database: Harmonizome dataset CMAP Signatures of Differentially Expressed Genes for Small Molecules
Set type: small molecule perturbation
Association: gene-small molecule associations by differential expression of gene following small molecule perturbation
Measurement: gene expression by microarray

Increased expression (98):
ABCG1, ACVR1B, ADRA1A, AHNAK, ALDH3B1, AMDHD2, ANXA10, APOBEC3A, ARHGEF11, ARTN, BAHCC1, BHLHE40, CALD1, CCR4, CGA, CLCN6, CLDN1, CLDN11, COQ7, CPS1, CTSF, CYSLTR1, DDIT3, DENND2A, DEPTOR,
DMTN, DZIP3, EFNA3, ELF3, ENOX1, ERN2, ETNK2, FLT4, FXR2, GAD1, GRAMD1C, HAMP, HCFC1, HLCS, HOXA1, IGL, IKBKB, IMPG2, ITFG2, KCNJ8, KLHL36, LAX1, LDLRAD4, LINC00597, LMF1,
LOXL3, LPAR6, MAGI2, MOCS1, MTAP, NDUFB7, NEDD9, NOS1AP, NPEPL1, NT5M, NTSR1, OGFR, PDE8B, PDGFRA, PHF7, PHLDB1, PIK3IP1, PIN1P1, PRICKLE3, PTPN18, PTPN21, RAB31, RABGGTA, RAD54L2, RAPGEF5,
RNPEPL1, RPL10, RWDD2A, SCNN1G, SEC24D, SHROOM2, SIRT5, SLC12A4, SLC36A1, SMARCA2, SPTBN2, ST6GALNAC4, SUGP1, SYK, SYNJ2, TBCD, TMEM53, TNFAIP3, TOR1AIP1, TRABD, UCP2, WAS, WIPI2

Decreased expression (99):
H1-3, EPPK1, DYRK3, MAMLD1, ABHD8, SLC25A28, TENM4, H2BC11, ZNF862, METTL4, BACH2, PILRB, TEDC2, AMBRA1, FKBPL, TAOK1, BTF3P12, DTX4, CEMIP2, GNG7, ZFYVE16, PDLIM2, IGFLR1, CHML, STAC,
CYP27B1, TUBA3D, CDK3, POLA1, MEIS1, PTPN13, ARHGEF5, SDC3, FAM53B, CCS, BGLAP, GPRASP1, LRFN3, LOC730101, C1QTNF1, ZNF254, OTUD3, ZNF358, USPL1, CNTNAP1, ATP8B2, ZNF205, GAL3ST4, SYNPO, PTPN9,
PLEKHA6, LOC100286895, RNF2, LNPEP, IFNAR1, HOXC10, ANAPC2, SCD5, ELP3, GJC1, KLHL12, GUF1, PCYT2, CIDEC, ANKEF1, TTI2, HP1BP3, FMO4, HIVEP1, CFAP44, ABCA3, CDH3, IDI2-AS1, ARHGAP10, HJURP,
RNF31, XPNPEP3, TNKS2, NCS1, PDE12, MTHFS, H2AC14, SARS2, GRAMD4, GLCE, NDP, NPM3, PDGFRL, CDADC1, GNA13, MUC7, SMAD7, SLC17A5, PPWD1, TCIRG1, NR2C2, H3C2, KIF18A, STAG3
